Organism: Homo sapiens
Source: Harmonizome dataset LINCS L1000 CMAP CRISPR Knockout Consensus Signatures
Set type: gene perturbation
Association: gene-gene associations by differential expression of gene A following perturbation of gene B
Measurement: gene expression by L1000 assay

Increased expression (250):
DEFB1, IFI27, SPRED2, ATF3, GABRP, CCL20, ABLIM1, CRYAB, ASCL1, LCP1, AKAP12, IL6ST, MT1E, PITX3, KRT14, GPRC5A, IFI44L, POLR2D, ISG20, MAL, SCGB2A1, TFPI, CSTA, RBMS1, CXCL12,
MT2A, ID4, TRIM22, FABP7, MT1HL1, SERPINA5, MCL1, ID3, FABP5, TSPYL5, CCN2, CDC42, THBS2, GCH1, RFTN1, SELL, ARID4A, ASS1, PDZD2, MT1F, RCAN1, IFIT1, TPM4, CARMIL1, EIF5,
ISG15, AK4, MYO1C, AZIN1, SLPI, ACTA2, ZMAT3, SLC5A6, RNASET2, IFI44, CX3CL1, TFAP2C, NEBL, DNAJA3, EMP1, EXOC5, DOK5, SGCE, HSPD1, GPC3, NT5E, COG7, SSBP2, MT1H, GRAMD2B,
CHI3L2, TRIM14, STON1, NOLC1, FLRT3, SP110, TNFAIP3, PTGES, CRABP2, TM4SF1, MT1M, MX1, PEG3, IFIT3, EMP2, SRPX2, CD59, IER3, FBLN5, BCAT1, KRT7, PLS3, MT1G, MT1X, LAMP3,
LGALS3BP, BST2, COLEC11, LGALS13, SYBU, HOMER1, FERMT2, NEK7, SET, PNO1, RSL1D1, NFKBIA, TSPAN31, CLEC11A, TFPI2, ADAMTS1, CLDN10, SP100, CDKN1A, FAM107A, FZD6, ALDH1A3, ANK2, ZFYVE21, MVP,
BAX, BBOX1, WWC1, ALB, KRT19, GAP43, ICAM2, UXS1, SERPINB2, MNAT1, OXTR, HTRA1, COPS7A, DDX11, PEG10, FMO2, BAALC, MYBPC1, ALDH7A1, RIPK2, MED6, CDC42SE1, CHAC1, GPX3, CTTN,
EDN1, KLK10, BEX3, AOX1, AP1S1, DLAT, DRAM1, GPX7, CAPRIN1, IFIT5, TNFSF10, HSPB1, DLST, DNTT, OSBPL9, DAZAP2, KRT5, FGF1, PREPL, RUNX1, PDE4B, RIPOR2, LAMC2, SP140L, MYO1B,
YIPF5, PLLP, BIRC3, AZGP1, REEP5, PIP5K1A, LMO2, ARPC1B, C7, FAS, MGLL, RMND1, TNFAIP6, MRPL18, RAB29, SCEL, CNTN1, HNMT, CCDC6, CCNG1, FOLR1, HSPA8, FKBP14, HIPK3, IL32,
MMP7, KRT15, LGALSL, PROM1, RGS4, NMRK1, TMEM100, KRT23, OAS2, MX2, CFI, CMAHP, GOT1, MME, PAPSS2, VAMP5, FABP4, PXDN, KLF6, LTB, ERGIC2, ISLR, NQO1, STX12, KCNJ16,
CD164, IRX5, BTG3, B3GALNT1, GABPB1, LEPROT, KLF9, WIF1, HTR2B, S100A7, SLC18A1, UBE2L6, SARS1, PLIN3, GATC, CLIC5, CLDN8, POPDC3, GOLT1B, HSPA4L, SCNN1A, CHMP1B, DHRS2, PTHLH, OSMR

Decreased expression (249):
OLFM4, PCP4, HERPUD1, MAP7, BMP4, JCHAIN, TPSAB1, WDR7, SLC6A8, CPA3, TMEM158, GRIA2, REG1A, DEFA5, LGR5, REG3A, TGFBI, RRS1, PLOD2, PLA2G7, FGL2, TFF3, NTS, FKBP11, GREM1,
FBXO11, MMP12, SPINK1, CHN2, DEFA6, PDZRN3, COL4A5, PLN, ALDH1A1, MAF, BASP1, DACH1, GNA11, MUC2, CD320, HEPH, GCLC, SI, CLCA1, PPP3CA, TMSB15A, ACADVL, ATP8A1, DHRS11, ADAMDEC1,
SRC, DKFZP586I1420, HLA-DQA1, SNRNP70, PBLD, VEGFA, AKT1, TBX3, METRN, GOLGA8A, DES, PXN, PHACTR2, SH3BGRL, RNF43, REG1B, RNASE1, TNFRSF17, RERE, COL15A1, MBOAT7, AKR7A2, PMP22, EFHD2, SLC7A5,
MCOLN1, CDH17, CFTR, FBLN1, ZZEF1, EML3, TCN1, FOXF1, SIK1, TDO2, CD209, P4HB, ATP8B1, RAPSN, ATP5ME, MAN2A1, KANK2, DPM3, TM4SF20, CALML4, IDO1, SPON2, EHMT2, FZD2, NMU,
TFF1, HS2ST1, PLCB3, KCND3, AKR1C3, KCNN2, SETBP1, EFNB2, MYO1D, GLA, PTCH1, KRT20, KIAA0930, HMGB3, OGDH, POU2AF1, TLK2, SLC29A1, BCHE, SPOCK1, TST, AGR2, HSD17B4, CST1, TCF4,
CREB3L2, ABCA2, IPO13, PAN2, PTGS2, ZNF395, CDK5RAP3, ZSWIM8, KIF5B, ALDH2, GSTA1, SMTN, DEGS1, DTX4, ARHGEF40, CPS1, PRRC2A, SPINK4, PGRMC2, SKIC2, CCL11, COL6A2, CPB1, PRP4K, H1-2,
MTA1, RTN1, PLXND1, HNRNPR, STAB1, SLC37A4, HSPG2, SLC7A8, PRKDC, NETO2, PLXNC1, TGFB1I1, PTP4A2, ABCF1, DVL1, HERC2, ITGA7, GGA1, ADO, FBXW12, FAM117A, HPGD, DMPK, CREG1, RPA1,
CHKB, GPX2, SLC16A6, PTPRD, UGT2B17, MAOA, SEMA6A, PPA2, PBX1, SAFB2, LGALS4, H2AX, ZDHHC11, CROCCP2, RNF128, SACM1L, DNMT1, CYTIP, SRGN, TARDBP, TNK2, LUC7L3, CTBP2, VOPP1, GRB14,
DMBT1, PLAT, EIF1AY, H2AZ1, CYP4F3, TIMELESS, RCAN2, HAUS3, TENT5C, HK2, NUSAP1, GCK, GCN1, KCNN3, RBM6, TLN1, ZG16, AGRN, CDK19, SORBS1, MAZ, MAN1A2, DGKZ, SLC4A2, SKIC3,
MBL2, CCL13, LGR4, MYH11, HMGN5, PDPK1, ANKRD11, CHST1, LMNB2, MEP1A, UPF3A, ASPN, CLGN, HMGB1, FOLH1B, KDM5D, ATP6V0A1, SLC23A2, COL7A1, SUGP2, IPO9, SRRM2, PDE9A, EPRS1

Gene list: DAPP1
dual adaptor of phosphotyrosine and 3-phosphoinositides.  (NCBI Entrez Gene Database, 27071)
Link: https://ncbi.nlm.nih.gov/gene/27071
